Organism: Homo sapiens
Source: Enrichr library LINCS L1000 Chem Pert
Set type: genes differentially expressed after treatment with a drug or compound
Resource: https://clue.io/

Up-regulated or higher (46):
AAGAB, ACO2, ADD3, ADH5, ALDOA, ARFRP1, ARID5B, ASGR2, ASRGL1, ATG13, ATP6V1D, AURKA, C5, CBLB, CBLL1, CCDC6, CD7, CDK10, CDK17, CLEC1B, CRTC1, DENR, DICER1, DOCK6, DYNC2LI1,
ECEL1, ERBB3, GDI2, GNAT1, GRID2, HELZ, IMPDH1, IRS4, KRT31, PPID, PPP1R7, PSORS1C2, PTPN13, SLC25A13, SMARCA5, TBC1D31, TNFRSF25, TRIO, XPO7, ZNF443, ZXDB

Down-regulated or lower (60):
- ABCA1 (ATP binding cassette subfamily A member 1)
- ABCA6 (ATP binding cassette subfamily A member 6)
- ACSBG1 (acyl-CoA synthetase bubblegum family member 1)
- ADIPOR1 (adiponectin receptor 1)
- AK2 (adenylate kinase 2)
- AKR1C3 (aldo-keto reductase family 1 member C3)
- ANO10 (anoctamin 10)
- AQP1 (aquaporin 1 (Colton blood group))
- ARL2BP (ARF like GTPase 2 binding protein)
- ARL4D (ARF like GTPase 4D)
- ASIC2 (acid sensing ion channel subunit 2)
- ASMTL (acetylserotonin O-methyltransferase like)
- ATP5F1D (ATP synthase F1 subunit delta)
- ATP6V0A2 (ATPase H+ transporting V0 subunit a2)
- ATRX (ATRX chromatin remodeler)
- BEX4 (brain expressed X-linked 4)
- CACNB2 (calcium voltage-gated channel auxiliary subunit beta 2)
- CAPG (capping actin protein, gelsolin like)
- CDC42EP1 (CDC42 effector protein 1)
- CFLAR (CASP8 and FADD like apoptosis regulator)
- CNNM3 (cyclin and CBS domain divalent metal cation transport mediator 3)
- COL2A1 (collagen type II alpha 1 chain)
- COPZ2 (coat protein complex I subunit zeta 2)
- CPM (carboxypeptidase M)
- DERA (deoxyribose-phosphate aldolase)
- DNAL4 (dynein axonemal light chain 4)
- DYRK1A (dual specificity tyrosine phosphorylation regulated kinase 1A)
- ENDOU (endonuclease, poly(U) specific)
- ENOPH1 (enolase-phosphatase 1)
- EPAS1 (endothelial PAS domain protein 1)
- GTF3A (general transcription factor IIIA)
- GYS1 (glycogen synthase 1)
- HADHA (hydroxyacyl-CoA dehydrogenase trifunctional multienzyme complex subunit alpha)
- HNRNPL (heterogeneous nuclear ribonucleoprotein L)
- HSPA13 (heat shock protein family A (Hsp70) member 13)
- HSPH1 (heat shock protein family H (Hsp110) member 1)
- IDH2 (isocitrate dehydrogenase (NADP(+)) 2)
- IGF2BP2 (insulin like growth factor 2 mRNA binding protein 2)
- IGHM (immunoglobulin heavy constant mu)
- ILK (integrin linked kinase)
- KCNJ12 (potassium inwardly rectifying channel subfamily J member 12)
- KCNK7 (potassium two pore domain channel subfamily K member 7)
- KLHL21 (kelch like family member 21)
- LAMA2 (laminin subunit alpha 2)
- LDB3 (LIM domain binding 3)
- LHX1 (LIM homeobox 1)
- LRRC15 (leucine rich repeat containing 15)
- MELK (maternal embryonic leucine zipper kinase)
- NRXN2 (neurexin 2)
- PHGDH (phosphoglycerate dehydrogenase)
- PKP3 (plakophilin 3)
- PPAT (phosphoribosyl pyrophosphate amidotransferase)
- PPIL2 (peptidylprolyl isomerase like 2)
- STAMBP (STAM binding protein)
- TBPL1 (TATA-box binding protein like 1)
- TCP1 (t-complex 1)
- TSPAN4 (tetraspanin 4)
- UBR7 (ubiquitin protein ligase E3 component n-recognin 7)
- UTP25 (UTP25 small subunit processome component)
- ZNF586 (zinc finger protein 586)

Set: CPC017 A375 6H-pkc-412-10.0
